Gene set: Rimonabant (Hydrochloride)_HepG2/C3A
Species: Homo sapiens
Database: Harmonizome dataset Tahoe Therapeutics Tahoe 100M Perturbation Atlas
Description: Rimonabant (Hydrochloride) perturbation in HepG2/C3A cell line (Tahoe Therapeutics)
Set type: drug perturbation
Association: gene-drug perturbation associations by differential expression of gene following drug perturbation
Measurement: gene expression by RNA-seq

Increased expression (100):
MT2A, GPC3, HSP90AB1, TPT1, PLOD2, APOA2, RPL11, HSP90B1, RPL37A, VEGFA, GAPDH, RPS27A, PTMA, RPS12, TM4SF1, SLC38A2, KDM3A, RPS8, RPS6, TIMP1, APOE, RPS24, RPS3, DDIT4, RPL12,
P4HA1, AKAP12, ATP1B1, ANKRD1, RPLP1, UBC, AHNAK, FMNL2, HSPA5, FBF1, FTL, TRIM26, RPL5, RACK1, SRRM1, AFDN, CAMTA1, RPL4, TRIO, LDHA, ERO1A, KRT18, ITGA2, RPL31, TMSB10,
RPS17, RPS23, NAMPT, RPS29, B2M, HNRNPU, PRRC2C, ARL6IP1, CALR, OGA, RPS11, SDC4, MACF1, AMBP, PGK1, APOA1, INSIG2, RPL19, ERRFI1, TBC1D8, RPL23, RPS13, WSB1, RPS19, HNRNPA2B1,
YWHAE, CSDE1, RPL9, RPS5, PDIA6, ELL2, NPEPPS, ENO1, MARCKS, PTPRF, RPS4Y1, RPS25, FAM107B, HELZ, YBX1, SRRM2, NPM1, CANX, S100A10, RPL7, GPX4, EIF4A1, RPS10, FRMD5, RPL14

Decreased expression (100):
IGF2, SERPINA1, FN1, PLCB1, APOB, C3, SERPINA3, EGR1, LRMDA, MAN1A1, GPC6, ZBTB20, CRLS1, FNDC3B, JMJD1C, VCL, SOX5, LOC112694756, MAP4K4, NRIP1, OSMR, CSGALNACT2, RNF213, MAGI2, EML4,
GSE1, DLC1, MRTFA, RALGAPA2, ATXN1, DSPP, SNTB1, FTH1, TAS2R14, TBK1, NFAT5, LRRTM4, STAT1, SESTD1, FILIP1L, AHR, BMPR2, ABTB3, FAM135A, NPAS2, ABCA1, IMMP2L, MDM2, AGFG1, SLC6A14,
PTCHD4, RPS6KA3, ROCK2, FRK, PEG3, SMURF1, SVIL, RELL1, ITPR2, NR3C1, STAU2, MAML2, ZMIZ1, JAG1, EPAS1, FOXP1, DCBLD2, TMEM87A, TNFRSF10B, ARL15, MBTD1, FOXO1, TRIM24, ZFR, HS2ST1,
WNK1, ARHGEF18, KDM4C, TMEM123, PTPRM, DOCK4, UTRN, IL6ST, CCDC146, HMGA1, PHLDA1, SERPINE1, POTEF, ARID2, KPNA4, YAP1, KIF21A, ARHGAP9, NABP1, ATE1, DOK6, UBE2D3, MED13L, SETD2, ZBTB44
